# CPC001 HA1E 6H-resveratrol-10.0

Organism: Homo sapiens
Source: Enrichr library LINCS L1000 Chem Pert
Set type: genes differentially expressed after treatment with a drug or compound
Resource: https://clue.io/

Up-regulated or higher (39):
- ADGRB1 (adhesion G protein-coupled receptor B1)
- ALDH4A1 (aldehyde dehydrogenase 4 family member A1)
- ANO10 (anoctamin 10)
- AOX1 (aldehyde oxidase 1)
- APOC4 (apolipoprotein C4)
- ARTN (artemin)
- ATRX (ATRX chromatin remodeler)
- BAHD1 (bromo adjacent homology domain containing 1)
- C6orf62 (chromosome 6 open reading frame 62)
- CEP57 (centrosomal protein 57)
- CYP3A43 (cytochrome P450 family 3 subfamily A member 43)
- ECEL1 (endothelin converting enzyme like 1)
- EED (embryonic ectoderm development)
- EFCAB11 (EF-hand calcium binding domain 11)
- EIF1AX (eukaryotic translation initiation factor 1A X-linked)
- ELK1 (ETS transcription factor ELK1)
- EPAS1 (endothelial PAS domain protein 1)
- ERG (ETS transcription factor ERG)
- FXYD7 (FXYD domain containing ion transport regulator 7)
- GAS2 (growth arrest specific 2)
- GUCY1B1 (guanylate cyclase 1 soluble subunit beta 1)
- GUCY1B2 (guanylate cyclase 1 soluble subunit beta 2 (pseudogene))
- HILPDA (hypoxia inducible lipid droplet associated)
- IDH2 (isocitrate dehydrogenase (NADP(+)) 2)
- IGSF3 (immunoglobulin superfamily member 3)
- LMF2 (lipase maturation factor 2)
- MTMR7 (myotubularin related protein 7)
- NFKBIE (NFKB inhibitor epsilon)
- NPAS2 (neuronal PAS domain protein 2)
- NPRL2 (NPR2 like, GATOR1 complex subunit)
- NRG1 (neuregulin 1)
- OGFRL1 (opioid growth factor receptor like 1)
- OLFML2B (olfactomedin like 2B)
- PUS7L (pseudouridine synthase 7 like)
- SGF29 (SAGA complex associated factor 29)
- SLC35A1 (solute carrier family 35 member A1)
- TAF6 (TATA-box binding protein associated factor 6)
- TIMELESS (timeless circadian regulator)
- ZNF821 (zinc finger protein 821)

Down-regulated or lower (54):
- CHL1 (cell adhesion molecule L1 like)
- AP3D1 (adaptor related protein complex 3 subunit delta 1)
- KCNN1 (potassium calcium-activated channel subfamily N member 1)
- PRUNE1 (prune exopolyphosphatase 1)
- PDK3 (pyruvate dehydrogenase kinase 3)
- IGHM (immunoglobulin heavy constant mu)
- KNG1 (kininogen 1)
- CNOT3 (CCR4-NOT transcription complex subunit 3)
- WASHC3 (WASH complex subunit 3)
- CLN8 (CLN8 transmembrane ER and ERGIC protein)
- HAVCR1 (hepatitis A virus cellular receptor 1)
- AIMP2 (aminoacyl tRNA synthetase complex interacting multifunctional protein 2)
- AAGAB (alpha and gamma adaptin binding protein)
- ADAM17 (ADAM metallopeptidase domain 17)
- DTNA (dystrobrevin alpha)
- PPWD1 (peptidylprolyl isomerase domain and WD repeat containing 1)
- ATP2B3 (ATPase plasma membrane Ca2+ transporting 3)
- COIL (coilin)
- ACAA2 (acetyl-CoA acyltransferase 2)
- PITPNM1 (phosphatidylinositol transfer protein membrane associated 1)
- CNOT8 (CCR4-NOT transcription complex subunit 8)
- OAT (ornithine aminotransferase)
- GUCA2B (guanylate cyclase activator 2B)
- MTCL1 (microtubule crosslinking factor 1)
- LSR (lipolysis stimulated lipoprotein receptor)
- DBI (diazepam binding inhibitor, acyl-CoA binding protein)
- DOCK6 (dedicator of cytokinesis 6)
- BCLAF1 (BCL2 associated transcription factor 1)
- HOXD11 (homeobox D11)
- TIPARP (TCDD inducible poly(ADP-ribose) polymerase)
- NOS2 (nitric oxide synthase 2)
- AMDHD2 (amidohydrolase domain containing 2)
- KCNK15 (potassium two pore domain channel subfamily K member 15)
- NPRL3 (NPR3 like, GATOR1 complex subunit)
- KCNQ3 (potassium voltage-gated channel subfamily Q member 3)
- DNAJB5 (DnaJ heat shock protein family (Hsp40) member B5)
- PPP1R7 (protein phosphatase 1 regulatory subunit 7)
- CHD3 (chromodomain helicase DNA binding protein 3)
- CCL18 (C-C motif chemokine ligand 18)
- EDEM2 (ER degradation enhancing alpha-mannosidase like protein 2)
- COPZ1 (coat protein complex I subunit zeta 1)
- KIF18B (kinesin family member 18B)
- MYL9 (myosin light chain 9)
- NALF2 (NALCN channel auxiliary factor 2)
- KIF22 (kinesin family member 22)
- BIRC3 (baculoviral IAP repeat containing 3)
- IFI44L (interferon induced protein 44 like)
- CACNA1I (calcium voltage-gated channel subunit alpha1 I)
- COPS7B (COP9 signalosome subunit 7B)
- DAXX (death domain associated protein)
- PROM1 (prominin 1)
- POLD4 (DNA polymerase delta 4, accessory subunit)
- CDK5R1 (cyclin dependent kinase 5 regulatory subunit 1)
- ITM2B (integral membrane protein 2B)
